# CPC001 PC3 6H-kf 38789-10.0

Organism: Homo sapiens
Source: Enrichr library LINCS L1000 Chem Pert
Set type: genes differentially expressed after treatment with a drug or compound
Resource: https://clue.io/

Up-regulated or higher (28):
ADH5, ALDH3B1, ANO1, AQP1, ASAP2, ATP1A1, CD164, CD320, COPZ2, CORO1A, CRY2, EEF1D, FAM149B1, HMBS, HOMER2, HSPH1, IGHM, IL1R1, MELK, NFIB, NPEPL1, NPHP4, NRG1, RASA1, REEP4,
SOX11, VAV3, ZXDB

Down-regulated or lower (26):
DOCK6, ALDOA, TBC1D31, GNG5, KAT7, LSM14A, CLEC1B, ALDH9A1, CLPP, FGA, KHDRBS3, PRY, RAD50, GATA3, BBLN, ANKRD2, AHCYL2, DDX28, KERA, B3GALT2, BID, BBIP1, RECK, ITCH, BFSP1,
MAPKAPK2
